# Tex10 Embryonic Stem cells Knockdown GSE66734

Organism: Mus musculus
Source: Enrichr library RNA-Seq Disease Gene and Drug Signatures from GEO
Set type: genes differentially expressed between conditions of a GEO RNA-seq study
Resource: http://www.ncbi.nlm.nih.gov/geo/

Up-regulated or higher (498):
9930111J21Rik2, Abcb1b, Abhd2, Abhd4, Abhd5, AC132444, AC133095, AC140365, AC149090, AC182748, Acad11, Acbd5, Ada, Adrb3, AF067061, Afap1, Ahnak, Ahnak2, Ak1, Aldh1l1, Aldh4a1, Amotl1, Amotl2, Ano3, Anxa1,
Anxa2, Anxa3, Ap1s3, Apaf1, Apol8, Arap1, Arap2, Arhgap29, Arhgef26, Arhgef5, Arl8a, Atf2, Atf4, Atf7ip, Atosa, Atp2b4, Atp9a, Azin2, Bbc3, Bbs7, Bcl2l1, Bex3, Bloc1s2, Bmal2, Btbd19,
Btg1, Btg2, Calcoco2, Cald1, Camsap3, Capg, Caps2, Card10, Ccn1, Ccn2, Ccng1, Ccpg1, Ccser1, Cd109, Cd55, Cd80, Cd81, Cdc42bpg, Cdh1, Cdh3, Cdkn1a, Celsr1, Cenpt, Cep170b, Cep57l1,
Cgn, Ckap2, Clcn5, Cldn4, Cldn6, Cndp2, Cnga3, Col18a1, Col7a1, Cpd, Cpne1, Cpne2, Cpt1c, Cpz, Crip2, Csrnp1, Csrp1, Ctc1, Ctnnal1, Ctr9, Ctsd, Cul4b, Cwc22, Cyld, Cyyr1,
D630023F18Rik, Dab2ip, Dcdc2c, Dcxr, Ddit4, Ddit4l, Ddr1, Def6, Dennd4c, Dffb, Dgka, Dhtkd1, Dhx16, Dnmt3l, Dst, Dusp1, Dusp3, Dzip1, Eda2r, Efs, Ehd4, Ei24, Eng, Ephx1, Eps8l2,
Erbb3, Ercc5, Errfi1, Etfdh, Exoc4, Tmem19, Fam107b, Fam124a, Fbxl20, Fbxo15, Fbxw7, Fbxw9, Fgf1, Fgfbp1, Fkbp10, Flnb, Focad, Foxo3, Frmd6, Gaa, Gabarapl2, Galnt6, Gask1b, Gja1, Glipr2,
Gm10653, Spopfm2, GM10718, GM10719, GM10800, Gm12183, Pramel19, Pramel18, Gm13034, Pramel31, Gm13135, Zfp988, Gm13722, Gm15280, Pramel36, Gm16478, Gm17131, Gm17132, GM17615, Eif1ad3, Alyreffm15, Gm21033, Gm21036, Gm21037, GM21293,
Alyreffm16, Alyreffm17, Eif1ad19, Gm21542, GM21750, Tcstv2b, GM21897, Eif1ad13, GM21962, Gm3052, Gm37102, Gm37515, Eif1ad6, Gm42669, Gm42785, Gm42857, Gm42927, Alyreffm4, Alyreffm5, Gm43540, Gm44984, Gm45038, Gm45105, Spopfm1, Gm4782,
Tdpoz8, Gm4971, Eif1ad15, Spopfm3, Eif4a3l2, Eif1ad7, Gm5989, Alyreffm14, Gm7104, Gm7957, Pramel49, Gm7972, Gm8038, Eif1ad8, Eif1ad10, Alyreffm13, Eif4a3l1, Gm9343, Got1l1, Gpat3, Gpn3, Gpx3, Gria3, Grk1, Grn,
Grsf1, Gsn, Gsto1, Gtf3c1, Gtse1, Haus2, Hbp1, Hecw2, Hmcn2, Hmgxb4, Hmox1, Hormad1, Hsdl2, Htra1, Hyal1, Id2, Igdcc4, Inf2, Inppl1, Iqgap1, Irs2, Itga3, Itgb4, Itm2a, Jag2,
Jun, Junb, Kbtbd11, Kidins220, Klf6, Klhl26, Klhl8, Krt18, Krt19, Krt8, Lama5, Lamb3, Lgals1, Lgals4, Limch1, Limk2, Lpar6, Lpin1, Lpp, Lrba, Lrp1, Lrp2, Lrpap1, Lrrc28, Lrrfip1,
Man2b1, Map3k20, Map3k7, Map3k9, Map4k5, Matn1, Mbnl2, Mcam, Mcm3ap, Mdm2, Mdm4, Meioc, Mfap3l, Mfge8, Mmrn2, Ms4a10, mt-Nd6, Mvp, Mxd4, Mybl1, Myh9, Myo1e, Nav2, Neb, Nectin4,
Neurod1, Nlrp9b, Nmt1, Noct, Nodal, Nomo1, Notch3, Npr1, Nr3c1, Nrcam, Nsmaf, Nuak1, Obox4-ps27, Obox4-ps28, Or51ab3, P2rx7, P4ha2, Pabir2, Pafah2, Pakap, Papss1, Parm1, Parp10, Pdlim1, Pecam1,
Peg10, Peg3, Perp, Phlda1, Phlda3, Pi4k2b, Pid1, Pidd1, Pign, Pik3r3, Pitpnm2, Pkp2, Plcd4, Plcg1, Plch2, Plec, Plekhg1, Plin2, Plk2, Plk3, Plod2, Plxdc2, Plxna1, Pm20d1, Pmaip1,
Pmm1, Pnpla7, Pnpla8, Pnrc1, Polk, Polr2b, Ppard, Ppp2r2c, Pramel16, Prkcq, Pros1, Prph, Prrg4, Prtg, Psrc1, Ptgs2, Ptk2b, Ptk7, Ptp4a3, Ptpn14, Rab23, Rab30, Rap2b, Rb1, Rbm17,
Rbm34, Rbms1, Rec8, Reg2, Rev1, Rgs12, Rgs14, Ripk4, Rlim, Rnf128, Rnf14, Rock2, RP24-351P7, RP24-560O24, Rpia, Rtkn, Rxra, S100a6, Sack1h, Sash1, Scamp1, Scap, Scrn1, Scube3, Sdc4,
Sec24b, Serinc3, Serinc5, Serpine1, Serpine2, Serpinh1, Sfn, Sgsm3, Sh3glb2, Slc12a4, Slc19a2, Slc25a17, Slc25a20, Slc26a2, Slc30a2, Slc35d1, Slc38a2, Slc38a6, Slc4a11, Slc4a8, Slc5a1, Slc5a5, Slmap, Sord, Sp110,
Sparc, Srgap2, St14, Stox2, Susd6, Synm, Taf6, Tagln, Tagln2, Tap1, Tbc1d23, Tbc1d8, Tceal9, Tcte2, Tdpoz3, Tek, Tex15, Tfap2c, Tfpi, Thbs1, Thoc6, Tmbim1, Tmc5, Tmem43, Tmem59,
Tmem63b, Tmem72, Tmem92, Tmtc3, Tnfrsf10b, Tnfrsf22, Top3b, Tpk1, Tpm1, Traf3ip2, Traf4, Trim7, Trio, Trp53inp1, Trp73, Ttll6, Twsg1, Txnip, Ubc, Ube2h, Ubxn2a, Upf2, Usp17la, Usp17lb, Usp17lc,
Usp17le, Usp44, Vcan, Vgf, Vgll4, Vwa5a, Wdr35, Wls, Xrcc1, Zbtb10, Zbtb7b, Zfp28, Zfp365, Zfp488, Zmat3, Zfp697, Zscan4a, Zscan4b, Zscan4c, Zscan4d, Zscan4e, Zscan4f, Zyx

Down-regulated or lower (499):
Aars1, Abce1, Acin1, Acly, Actb, Actg1, Actl6a, Adarb2, Aff4, Ahctf1, Akap12, Aldoa, Alg13, Anapc5, Ankrd11, Anp32b, Anp32e, Api5, Aplp2, Arf1, Arhgdia, Arid1a, Arl6ip1, Ash2l, Asxl1,
Atic, Atp1a1, Atp2a2, Atp5f1a, Atp5f1b, Atp5f1c, Atp5mc3, Baz2a, Bcat1, Bclaf1, Bptf, Btf3, Bzw1, Cacybp, Calm1, Calr, Cand1, Canx, Caprin1, Cbx1, Ccnb1, Cct2, Cct3, Cct4, Cct5,
Cct7, Cct8, Cdk4, Cdv3, Celf1, Cenpf, Cfl1, Chchd2, Chd1, Chd4, Cltc, Cmah, Cnbp, Cnot1, Cpsf6, Cripto, Csde1, Cse1l, Ctcf, Ctnnb1, Cyc1, Nopchap1, Dcp2, Ddb1, Ddx17,
Ddx18, Ddx21, Ddx39a, Ddx39b, Ddx3x, Ddx5, Ddx6, Dek, Dhx15, Dhx9, Dido1, Dkc1, Dnaja1, Dnaja2, Dppa5a, Dync1h1, Epop, Eef1a1, Eef1b2, Eef1d, Eef1g, Eef2, Eif2s2, Eif2s3x, Eif3a,
Eif3b, Eif3c, Eif3d, Eif3l, Eif4a-ps4, Eif4a1, Eif4a2, Eif4b, Eif4g1, Eif4g2, Eif4h, Eif5, Eif5a, Enah, Eno1, Eno1b, Eprs1, Esrrb, Etf1, Ewsr1, Fam169a, Fasn, Fkbp4, Flna, Fn1,
Ftl1, Ftsj3, Fubp1, Fus, Fxr1, G3bp1, G3bp2, Gab1, Gapdh, Gars1, Gart, Gdi2, Gm10123, Kpna2rt, Gm10275, Gm12918, Gm15427, Gm15459, Gm15500, Ahcyl, Gm5641, Rps7-ps3, Gm7336, Gm7536, Gm8730,
Got2, Gspt1, H2az1, H3f3a, Hcfc1, Hdgf, Hdlbp, Heatr1, Hells, Hmga1, Hmga1b, Hmgb1, Hmgb2, Hmgn1, Hnrnpa0, Hnrnpa1, Hnrnpa2b1, Hnrnpa3, Hnrnpab, Hnrnpc, Hnrnpd, Hnrnpdl, Hnrnpf, Hnrnph1, Hnrnpk,
Hnrnpl, Hnrnpm, Hnrnpu, Hsp90aa1, Hsp90ab1, Hsp90b1, Hspa4, Hspa5, Hspa8, Hspa9, Hspd1, Hspe1, Hsph1, Huwe1, Igf2bp1, Impdh2, Ipo5, Ipo7, Jade1, Jarid2, Kars1, Kat6b, Kdm5b, Klhl13, Kpnb1,
L1td1, Lamc1, Lap3, Larp1, Larp4, Lars1, Lars2, Ldha, Lefty2, Lig1, Lin28a, Lmnb1, Macf1, Map4k4, Mapk1, Mapk1ip1l, Mat2a, Matr3, Mcm2, Mcm3, Mcm4, Mcm5, Mcm6, Mcm7, Mdn1,
Mga, Mif, Mki67, Mkrn1, Morf4l1, Morf4l2, Mrfap1, Msh6, mt-Atp6, mt-Co2, mt-Co3, mt-Cytb, mt-Nd1, mt-Nd2, mt-Nd4, Mtf2, Mybbp1a, Mybl2, Myo10, Naa50, Naca, Nacc1, Nanog, Nap1l1, Nars1,
Nasp, Nedd4, Nid2, Nisch, Nolc1, Nono, Nop56, Nop58, Npm1, Nsd1, Nsun2, Nucks1, Nucleolin, Nudc, Nup153, Nup188, Oaz1, Odc1, P4hb, Pa2g4, Pabpc1, Pabpc4, Paics, Papola, Parp1,
Pcbp1, Pcbp2, Pcm1, Pcna, Pdha1, Pdia3, Pdia6, Pds5a, Pfas, Pfkl, Pfkp, Pfn1, Pgam1, Pgk1, Phb2, Phc1, Gpi1, Pkm, Polr2a, Polr2m, Pou5f1, Ppia, Ppid, Ppp1ca, Ppp2ca,
Prdx1, Prdx2, Prmt1, Prpf8, Prrc2a, Prrc2c, Psat1, Psip1, Psmd1, Psmd2, Psmd7, Ptbp1, Ptges3, Ptma, Rack1, Rad21, Rad23b, Raly, Ran, Ranbp1, Ranbp2, Rbbp4, Rbm25, Rbm3, Rbmxl1,
Rbpj, Rcc2, Rdx, Rest, Rfwd3, Rif1, Rpl10, Rpl10-ps3, Rpl10a, Rpl10a-ps1, Rpl11, Rpl13, Rpl13a, Rpl14, Rpl15, Rpl17, Rpl18, Rpl18a, Rpl19, Rpl21, Rpl22, Rpl23a, Rpl24, Rpl26, Rpl27-ps3, Rpl3,
Rpl3-ps1, Rpl32, Rpl35a, Rpl4, Rpl41, Rpl6, Rpl7, Rpl7a, Rpl7l1, Rpl8, Rpl9, Rplp0, Rplp1, Rplp2, Rps10, Rps11, Rps12-ps3, Rps13-ps1, Rps14, Rps16, Rps18, Rps19, Rps2, Rps2-ps10, Rps20,
Rps24, Rps25, Rps26, Rps27a, Rps3, Rps3a2, Rps4x, Rps5, Rps6, Rps8, Rps9, Rpsa, Rrm1, Rsl1d1, Rtn4, Sae1, Sall1, Scd2, Senp3, Serbp1, Set, Setx, Sf1, Sf3b1, Sf3b2,
Sf3b3, Sfpq, Sinhcaf, Slc16a1, Slc25a3, Slc25a5, Slc2a3, Slc7a3, Slc7a5, Smarca5, Smarcc1, Smc3, Snrnp200, Snrnp70, Snx5, Sod1, Son, Spp1, Sptan1, Srrm1, Srrm2, Srrt, Srsf1, Srsf10, Srsf2,
Srsf3, Srsf6, Srsf7, Ssrp1, St13, Stip1, Stmn1, Stmn2, Sumo2, Supt16, Syncrip, Tardbp, Tcea1, Tcof1, Tcp1, Tet1, Tex10, Tfrc, Thrap3, Tkt, Tmpo, Tnpo1, Tns3, Tomm20, Top2a,
Tpi1, Tpm3, Tpr, Tpt1, Tra2b, Trh, Trim28, Trip12, Tsr1, Tuba1b, Tuba1c, Tubb5, Tubb2b, Tubb4b, U2af2, U2surp, Uba1, Uba2, Uba52, Ubap2l, Ubb, Ube2d3, Ube2s, Ubr4, Ubr5,
Ubtf, Uck2, Uhrf1, Urb2, Usp10, Usp7, Usp9x, Vars1, Vcp, Vdac1, Vdac2, Wdr43, Wdr77, Xpo1, Ybx1, Ybx3, Ywhae, Ywhaq, Ywhaz, Zfp207, Zfp42, Zfp57, Zfp106

Study: GSE66734
